Organism: Rattus norvegicus
Source: Enrichr library DrugMatrix
Set type: genes differentially expressed in rat or human cells and tissues after a compound
Resource: https://ntp.niehs.nih.gov/drugmatrix/

Up-regulated or higher (316):
Bzw1, Fbln5, Adi1, Ak4, Slc22a2, Lrp2, Rap1gap, Ivns1abp, Ppp2ca, Echs1, Tns1, Lage3, Bkgd, Taldo1, Fcf1, Ddx27, Psmd2, Cyb5a, Ndufaf8, Anp32e, Thada, Ggh, Dusp7, Pdcd7, Bri3,
Hibadh, Cul3, Pecr, Yju2b, Dnajb6, Kdelr1, Mavs, C1qbp, Pttg1ip, Clp1, Slc22a1, Itm2c, Cd53, Sypl1, S100a1, Nnt, Coa5, Ciapin1, HIAT1, Calm3, Rhoa, Gpha2, Kiaa1191, Tmem98, Fbxl5,
Perp, C17h6orf62-ps1, Atp5mc3, Uso1, Mrps12, Prss8, Cnpy3, Rrp7a, Gabarap, Dus1l, UGT1A6, Pgam1, Nudt16l1, Cd63, Ccdc47, Rdh16, Tspan3, Slc27a2, Ndfip1, Serp1, Pyroxd2, Tcp1, Ptgds, Igfbp5, Tmed10,
Vps51, Smagp, Arf4, Lad1, Atp5mc2, Slc3a1, Dhtkd1, Stmp1, Gclm, Slc25a3, Sostdc1, Abhd14b, Ppp1r1a, Slc19a1, Clcnka, Sumo3, Umod, Kansl2, Sec11a, Cltrn, Tomm22, Sdcbp, Cpt1a, Pbld1, Ldha,
Rmnd5a, Pole4, Mrfap1, Hao2, Mllt6, Rps8, Wls, Btbd1, Rnasek, LOC100910973, Ndufb11, Eif4g2, Selenop, Hk1, Pck1, Ube2l3, Psmg1, Cxcl12, Arid2, Lamtor1, Rad23b, Hmgn1, Ivd, RGD1561181, Sfr1,
Abhd14a, Mbtps1, Sod1, Gclc, Cndp1, Rack1, Plekhb2, Ankmy2, Galm, Rnpep, Rraga, Ccni, Rtl8a, Grn, Mrpl32, Atp1b3, LOC103690178, Kmo, Nit1, Ccl6, Pcca, Pccb, Pah, Kgd4, C13h1orf115,
Mpdu1, S100b, Ppp1r1b, Akr7a3, Mccc1, Atp5po, Eci3, Gtf2h5, Ndufa3, Hbs1l, Trappc1, Il33, Gstt3, Arl2bp, Id3, Gnb1, Srsf5, Cryz, Tmlhe, Dusp2, Jade1, Skap2, Gatm, Pabir1, Psma1,
Ppp2r1b, Cnot2, Hacl1, Pnp, Ndufs7, Copa, Chpt1, Vdac2, Tmt1a, Septin4, Hnrnpk, Hnmt, Lgals3bp, Gdi2, Furin, Arhgdib, Spcs3, Manba, Atp1b1, Mbd3, Ybx3, Sult1c2a, Acy1, Mal2, Zfyve21,
Rnps1, Stx7, Snx3, Abtb2, Bgn, Lyplal1, Hadhb, Adprs, Spon1, Ppp2cb, Echdc2, Anpep, Wdr83os, Pcbp1, Vangl1, Smim14, Pcbp4, Tpt1, Atp6v1a, Sert1, Ankrd46, Dpp4, Rpl6, Nr1h4, Sdhb,
Nedd4, Nlgn2, Rbpms2, Golga7, Mybl2, Slc7a12, RT1-Da, L1cam, Esd, LOC690109, Aadat, Dock8, Prkd3, Fmo3, Emp2, Canx, Prr14l, Sptbn1, Ptger3, Higd2a, Ubqln1, Prpsap2, Snw1, Cyp1a1, Psat1,
Agxt2, Lrpap1, Sf3b2, Maf1, Rere, Pllp, Cth, Fbxo9, Ypel3, P4hb, Acss2, Eef1g, Prkra, Bcap31, Tln2, Cisd1, Slc22a12, Kcna2, Aifm1, Agrn, Chmp5, Pkig, Gstp1, Ctdsp1, Tmbim6,
Tff3, Osgin1, Cyp4a8, Aldh6a1, Fmo1, Cggbp1, Psme1, Slco1a1, Plpbp, Inpp5b, Rnf5, Aldh3a2, Nme3, Ceacam9, Lypla2, Acox1, Rab29, Atp6ap2, Plau, Dync1i2, Adss2, Pgap6, Smad5, Mrps24, Tmem50a,
Myl11, Stard7, Tmem176a, Glul, Tmem134, Folr1, Slc6a18, Wbp2, Ctbp1, Pgrmc1, Ldhd, Cnppd1, Hsbp1, Cd74, Npm1, Vamp2

Down-regulated or lower (284):
Ndrg1, Ntmt1, Slc25a25, Sertad2, Tnfsf12, Gsta2, Eef2, Rab5if, Diaph1, Kdm5b, Mrpl16, Txn1, Vim, Jmjd1c, Wsb2, Btg2, Hrg, Popdc2, Ddx6, Slc16a1, Slc7a7, Hsd17b10, Irak1, Etfb, Eif4e,
Atp5mc1, Secisbp2l, Fgf9, Slc22a18, Emc10, Eps8, Junb, Rarres2, Ndufa5, Cpeb4, Bola3, Spp1, Ppp4r3a, Ccnt2, Psmc2, Bsg, Rpl12, Mfn2, Lamtor2, Sult1a1, Idi1, Hdip1, Dcxr, Apoc1, Atp5f1d,
Srxn1, Mxd4, Rpl32, Nfe2l2, Xpo1, Gadd45a, Hexa, Bag3, Eif5, Adamts1, Rpsa, Ibsp, Lamp1, S100a16, Jun, Alb, Qki, Palm2akap2, Cdk1, B3galnt1, Sars1, Serpina3c, C18h18orf32, Hspa5, Fxyd2,
Cebpd, Tnfrsf12a, Ywhah, Apoe, Abcc4, Ndufs2, Timm10, RGD1565157, Mtarc2, Creg1, Nptxr, G6pc1, Cdo1, Cdhr5, Ldhal1, Stt3b, P4ha1, Atp6v0e2, Gda, Acadl, Nme2, Mpc1, Mgat3, Atp5f1c, Uqcrh,
Hp, Ndufs6, Ifrd1, Wbp1l, Dot1l, Pdpk1, Ahcy, Khk, Eif3a, Mgp, Fahd2a, Rida, Zfp36, Per1, Rufy1, Ybx1, Acta2, Rmi1, Ndufv2, Plpp3, Ccng1, Fyttd1, Egf, Pdcd2, Tuba1b,
Mmp2, Uqcc2, Cops6, Prph, Hspa8, Ptprj, Ankrd13c, Tnc, Trio, Sparc, Eln, Mtdh, Slc4a4, Dnajc3, Zeb1, Dusp11, Ghdc, Bckdhb, Fbp1, Rps15, Prodh2, Cavin1, Map3k12, Depp1, Krt7,
Stmn1, Cfl1, Stat3, Acsm2, Faap24, Atp5mf, Rab17, Rpl23, Son, Pts, C5h1orf210, Sod2, Nedd8, Galnt2, Gsta3, Tes, RGD1564906, Tagln, Inhbe, Baat, Tsc22d1, Rps17, Grpel1, Dyrk2, Rps3a,
Vmp1, Cstb, Kank1, Fos, Akap12, Cxxc5, Psma5, Cdc50a, Klf9, Desi2, Tmem252, Ran, Etnk1, Dnajc15, Gldc, Rpl10a, Vegfa, Fth1, Nf1, Cycs, Tagln2, Mrpl18, Atp2b1, Chchd3, Luc7l2,
Epcam, Samm50, Pnrc1, Psph, Dao, Rcor1, Psmb4, Asxl1, Hmga2, Hspe1, Rnaset2, Mpp1, Banf1, Rpl39, Psmb3, Hmox1, Defb1, Myh9, Hmgb1, Klf4, Flna, Glod5, Rpl10, Irf2bpl, Uty,
Rtcb, Eif2s1, Trpm7, Gpr21, Atf3, Mrps35, Prxl2b, Ndufb8, Pklr, Bmal1, Espn, Gpx3, Rps20, Lman1, Trak1, Tgoln2, Btf3, Use1, Sult1e1, Alas2, Rps6, H1f0, Cubn, Fabp1, Zfp36l1,
Anxa1, Rbp1, Mdh2, Papola, Mrpl27, Lactb2, Ccn2, Enpep, Cdh1, Tpm2, Rps19, Med1, Rbis, Add3, Pdia3, Cryab, Eif4a1, Msrb1, Scn4a, Cideb, Capn15, Rbm39, Tsc22d4, Klf6, Spp2,
Dgkg, Dnpep, Apcs, Rpl35a, Psma4, Nedd4l, Grhpr, Cmbl, Cox7b

Gene list: Sulfadiazine-1170 mg/kg in Water-Rat-Kidney-3d
